Gene list: NFATC4
Species: Homo sapiens
Database: Harmonizome dataset CM4AI KOLF21J CRISPRi Gene Perturbation Atlas
Description: nuclear factor of activated T-cells, cytoplasmic, calcineurin-dependent 4. This gene encodes a member of the nuclear factor of activated T cells (NFAT) protein family. The encoded protein is part of a DNA-binding transcription complex. This complex consists of at least two components: a preexisting cytosolic component that translocates to the nucleus upon T cell receptor stimulation and an inducible nuclear component. NFAT proteins are activated by the calmodulin-dependent phosphatase, calcineurin. The encoded protein plays a role in the inducible expression of cytokine genes in T cells, especially in the induction of interleukin-2 and interleukin-4. Alternative splicing results in multiple transcript variants. [provided by RefSeq, Jan 2014] (NCBI Entrez Gene Database, 4776)
Set type: gene perturbation
Association: gene-gene perturbation associations by differential expression of gene A following perturbation of gene B
Measurement: gene expression by RNA-seq

Increased expression (172):
TRIM60, ACER1, EPO, PLGLB1, FSHR, HTR6, PGA5, ELF4, NIPAL4, DYDC1, TNFRSF19, BTNL8, APOL1, PSTPIP1, IL17D, ASGR2, C1orf146, PDE6A, SELPLG, COPZ2, PLVAP, RSPH1, TBX20, COX7A1, HMX3,
PLK5, ZNF492, CD19, GFAP, IQCC, SIRPB1, TNS4, UPB1, WNT3A, SMIM5, CPB1, MGAM2, BTK, FAM167B, NMUR2, MSX2, SPATS1, SMIM40, CPHXL2, SMIM38, RTL9, RTL5, FLACC1, TMEM273, CLEC20A,
GLYATL1B, SMIM31, LOC122526780, ANKRD42-DT, LRRC8C-DT, LRTM3, MGAT4D, DUSP8, OR2A12, NHLRC1, SPDYC, ATP2B3, ARHGAP15, ROPN1, ARL14EPL, ABO, FAM228A, LY6K, SPATA22, WNT16, TBC1D3L, FOXN4, SPATA31H1, DHX36, SHISA8,
PCDHGA7, PYHIN1, NOBOX, NGFR, HSPB2, PDHA2, SH2D1B, CSF3R, PRRX1, VTCN1, BMX, SHOX2, FIBIN, MAB21L2, APLNR, ADAM7, NOX1, ANKRD55, QRFP, CXCR2, TPTE2, MUCL1, DCT, CYP2C19, TP53I3,
ZNF396, CLNK, RSPH10B2, CCDC177, TGM7, C1orf185, ANXA1, ZPBP, BIN2, PLA2G2A, TLDC2, CLCA1, ZNF66, MLC1, SLC36A3, RBBP8NL, OR13G1, CYP3A43, DUOXA1, SLC4A10, IQCN, C2CD5, DYNC1LI2, FAM168A, RPAP2,
PHYHIPL, POMGNT2, GGT1, LRPPRC, ZNF285, OSGIN1, PTMA, OVCH1, ENPP3, ARG2, ACSL1, NAV2, LRRC1, SLC38A5, DHX16, CAV1, GGNBP2, ANAPC10, ZNF618, PRH1, GAS7, CUL3, SURF1, LRP3, MAP4,
CBX5, PYCR1, SUPT7L, TP53INP2, SHISA7, KCNH4, MAP6, ABI3BP, GNB2, TMEM276, GANAB, PBX1, ALKBH2, KMT5B, LDB1, NEURL2, TNFRSF12A, PIM1, AKR1C3, RPS3A, N4BP1, ZNF304

Decreased expression (103):
- MYH2 (myosin heavy chain 2)
- ADORA2B (adenosine A2b receptor)
- AIFM2 (AIF family member 2, ferroptosis suppressor)
- IQSEC3 (IQ motif and Sec7 domain ArfGEF 3)
- ASMT (acetylserotonin O-methyltransferase)
- TNFRSF1B (TNF receptor superfamily member 1B)
- ATP10B (ATPase phospholipid transporting 10B (putative))
- CEND1 (cell cycle exit and neuronal differentiation 1)
- ELFN1 (extracellular leucine rich repeat and fibronectin type III domain containing 1)
- RNF39 (ring finger protein 39)
- RAMP1 (receptor activity modifying protein 1)
- SUGP2 (SURP and G-patch domain containing 2)
- ALDH1A1 (aldehyde dehydrogenase 1 family member A1)
- CARD6 (caspase recruitment domain family member 6)
- ANGPTL4 (angiopoietin like 4)
- PADI3 (peptidyl arginine deiminase 3)
- FRMPD2 (FERM and PDZ domain containing 2)
- CARD9 (caspase recruitment domain family member 9)
- APOL6 (apolipoprotein L6)
- TMC8 (transmembrane channel like 8)
- GPR26 (G protein-coupled receptor 26)
- YPEL4 (yippee like 4)
- BARX1 (BARX homeobox 1)
- GJA4 (gap junction protein alpha 4)
- GRHL3 (grainyhead like transcription factor 3)
- FOXA2 (forkhead box A2)
- LYST (lysosomal trafficking regulator)
- ERN2 (endoplasmic reticulum to nucleus signaling 2)
- ZBTB42 (zinc finger and BTB domain containing 42)
- PROB1 (proline rich basic protein 1)
- ITPRID1 (ITPR interacting domain containing 1)
- TBC1D28 (TBC1 domain family member 28)
- BAHCC1 (BAH domain and coiled-coil containing 1)
- HOGA1 (4-hydroxy-2-oxoglutarate aldolase 1)
- FCER1G (Fc epsilon receptor Ig)
- PRTN3 (proteinase 3)
- CALHM2 (calcium homeostasis modulator family member 2)
- TREH (trehalase)
- RBM24 (RNA binding motif protein 24)
- PLB1 (phospholipase B1)
- KLK4 (kallikrein related peptidase 4)
- NLRC4 (NLR family CARD domain containing 4)
- EDN1 (endothelin 1)
- TTLL10 (tubulin tyrosine ligase like 10)
- BGLAP (bone gamma-carboxyglutamate protein)
- SERTAD4 (SERTA domain containing 4)
- CD247 (CD247 molecule)
- SPRYD3 (SPRY domain containing 3)
- WWOX (WW domain containing oxidoreductase)
- STARD5 (StAR related lipid transfer domain containing 5)
- UQCR10 (ubiquinol-cytochrome c reductase, complex III subunit X)
- DPYSL3 (dihydropyrimidinase like 3)
- UVSSA (UV stimulated scaffold protein A)
- STAU1 (staufen double-stranded RNA binding protein 1)
- AP3B2 (adaptor related protein complex 3 subunit beta 2)
- EFCAB8 (EF-hand calcium binding domain 8)
- EIF1 (eukaryotic translation initiation factor 1)
- FBXW11 (F-box and WD repeat domain containing 11)
- NINJ2 (ninjurin 2)
- HNRNPDL (heterogeneous nuclear ribonucleoprotein D like)
- TEAD2 (TEA domain transcription factor 2)
- P4HB (prolyl 4-hydroxylase subunit beta)
- PARP12 (poly(ADP-ribose) polymerase family member 12)
- KIF21A (kinesin family member 21A)
- PAGR1 (PAXIP1 associated glutamate rich protein 1)
- CPT2 (carnitine palmitoyltransferase 2)
- PHPT1 (phosphohistidine phosphatase 1)
- GRIA1 (glutamate ionotropic receptor AMPA type subunit 1)
- RPS13 (ribosomal protein S13)
- IL6R (interleukin 6 receptor)
- SYBU (syntabulin)
- HTR1E (5-hydroxytryptamine receptor 1E)
- GMDS (GDP-mannose 4,6-dehydratase)
- FUOM (fucose mutarotase)
- LPA (lipoprotein(a))
- PPM1M (protein phosphatase, Mg2+/Mn2+ dependent 1M)
- AMBP (alpha-1-microglobulin/bikunin precursor)
- CDH9 (cadherin 9)
- RALGAPA1 (Ral GTPase activating protein catalytic subunit alpha 1)
- ASPSCR1 (ASPSCR1 tether for SLC2A4, UBX domain containing)
- POU6F2 (POU class 6 homeobox 2)
- SYNGR2 (synaptogyrin 2)
- ALG5 (ALG5 dolichyl-phosphate beta-glucosyltransferase)
- FZD5 (frizzled class receptor 5)
- OCRL (OCRL inositol polyphosphate-5-phosphatase)
- FAM89A (family with sequence similarity 89 member A)
- KLK1 (kallikrein 1)
- PRR5 (proline rich 5)
- ACO2 (aconitase 2)
- MROH7 (maestro heat like repeat family member 7)
- LRATD2 (LRAT domain containing 2)
- LYSMD2 (LysM domain containing 2)
- SLITRK4 (SLIT and NTRK like family member 4)
- SEMA4C (semaphorin 4C)
- JAG1 (jagged canonical Notch ligand 1)
- MUC3A (mucin 3A, cell surface associated)
- CD99 (CD99 molecule (Xg blood group))
- SSUH2 (ssu-2 homolog)
- ACAA1 (acetyl-CoA acyltransferase 1)
- KCNMB4 (potassium calcium-activated channel subfamily M regulatory beta subunit 4)
- BMAL2 (basic helix-loop-helix ARNT like 2)
- GPR137B (G protein-coupled receptor 137B)
- DNAJC18 (DnaJ heat shock protein family (Hsp40) member C18)
